Organism: Homo sapiens
Source: Enrichr library LINCS L1000 Chem Pert
Set type: genes differentially expressed after treatment with a drug or compound
Resource: https://clue.io/

Up-regulated or higher (81):
- NPRL3 (NPR3 like, GATOR1 complex subunit)
- CCHCR1 (coiled-coil alpha-helical rod protein 1)
- KIR3DX1 (killer cell immunoglobulin like receptor, three Ig domains X1 (pseudogene))
- LSM14A (LSM14A mRNA processing body assembly factor)
- LEPR (leptin receptor)
- RASA1 (RAS p21 protein activator 1)
- BICD2 (BICD cargo adaptor 2)
- KCND3 (potassium voltage-gated channel subfamily D member 3)
- NOTCH1 (notch receptor 1)
- DNMT1 (DNA methyltransferase 1)
- KIF17 (kinesin family member 17)
- EI24 (EI24 autophagy associated transmembrane protein)
- WSB2 (WD repeat and SOCS box containing 2)
- NFIB (nuclear factor I B)
- DUSP3 (dual specificity phosphatase 3)
- COL4A3 (collagen type IV alpha 3 chain)
- NPHP4 (nephrocystin 4)
- XK (X-linked Kx blood group antigen, Kell and VPS13A binding protein)
- PIGF (phosphatidylinositol glycan anchor biosynthesis class F)
- OSBPL7 (oxysterol binding protein like 7)
- CROCCP3 (CROCC pseudogene 3)
- COPS8 (COP9 signalosome subunit 8)
- CAST (calpastatin)
- CDC27 (cell division cycle 27)
- NPM1 (nucleophosmin 1)
- CXCR4 (C-X-C motif chemokine receptor 4)
- GFAP (glial fibrillary acidic protein)
- PTPRF (protein tyrosine phosphatase receptor type F)
- ABCA6 (ATP binding cassette subfamily A member 6)
- TM4SF1 (transmembrane 4 L six family member 1)
- TAPBPL (TAP binding protein like)
- CCND2 (cyclin D2)
- NTRK2 (neurotrophic receptor tyrosine kinase 2)
- ATP6V0A2 (ATPase H+ transporting V0 subunit a2)
- WNT7A (Wnt family member 7A)
- SRCAP (Snf2 related CREBBP activator protein)
- LGALS8 (galectin 8)
- ORC1 (origin recognition complex subunit 1)
- TIMELESS (timeless circadian regulator)
- PSORS1C2 (psoriasis susceptibility 1 candidate 2)
- ADGRV1 (adhesion G protein-coupled receptor V1)
- PGAM1 (phosphoglycerate mutase 1)
- TAF1A (TATA-box binding protein associated factor, RNA polymerase I subunit A)
- DDB1 (damage specific DNA binding protein 1)
- BBIP1 (BBSome interacting protein 1)
- ASPN (asporin)
- COPS7B (COP9 signalosome subunit 7B)
- CHMP4A (charged multivesicular body protein 4A)
- CDC14B (cell division cycle 14B)
- IGHM (immunoglobulin heavy constant mu)
- ANAPC5 (anaphase promoting complex subunit 5)
- MIOS (meiosis regulator for oocyte development)
- AP1S1 (adaptor related protein complex 1 subunit sigma 1)
- KCNQ2 (potassium voltage-gated channel subfamily Q member 2)
- SFRP1 (secreted frizzled related protein 1)
- INO80B (INO80 complex subunit B)
- POLD4 (DNA polymerase delta 4, accessory subunit)
- APMAP (adipocyte plasma membrane associated protein)
- ETF1 (eukaryotic translation termination factor 1)
- TRIM13 (tripartite motif containing 13)
- TBC1D1 (TBC1 domain family member 1)
- ITCH (itchy E3 ubiquitin protein ligase)
- GNAT1 (G protein subunit alpha transducin 1)
- FPGS (folylpolyglutamate synthase)
- ICE1 (interactor of little elongation complex ELL subunit 1)
- GNG5 (G protein subunit gamma 5)
- CDH3 (cadherin 3)
- PGGT1B (protein geranylgeranyltransferase type I subunit beta)
- EMX1 (empty spiracles homeobox 1)
- MARS1 (methionyl-tRNA synthetase 1)
- CDX1 (caudal type homeobox 1)
- SYT11 (synaptotagmin 11)
- NOX1 (NADPH oxidase 1)
- XPNPEP1 (X-prolyl aminopeptidase 1)
- SHTN1 (shootin 1)
- FBXO24 (F-box protein 24)
- NRTN (neurturin)
- BTBD2 (BTB domain containing 2)
- ALG12 (ALG12 alpha-1,6-mannosyltransferase)
- GBE1 (1,4-alpha-glucan branching enzyme 1)
- HLA-DRA (major histocompatibility complex, class II, DR alpha)

Down-regulated or lower (64):
- ABCC6 (ATP binding cassette subfamily C member 6)
- ADAMTS7 (ADAM metallopeptidase with thrombospondin type 1 motif 7)
- ADCY2 (adenylate cyclase 2)
- ADGRA2 (adhesion G protein-coupled receptor A2)
- AGK (acylglycerol kinase)
- AHNAK (AHNAK nucleoprotein)
- ALDH3B1 (aldehyde dehydrogenase 3 family member B1)
- AMH (anti-Mullerian hormone)
- APOA1 (apolipoprotein A1)
- ARHGAP35 (Rho GTPase activating protein 35)
- ARHGDIA (Rho GDP dissociation inhibitor alpha)
- ARL4C (ARF like GTPase 4C)
- ASB8 (ankyrin repeat and SOCS box containing 8)
- ATF7IP (activating transcription factor 7 interacting protein)
- ATP2C1 (ATPase secretory pathway Ca2+ transporting 1)
- ATP6V1E1 (ATPase H+ transporting V1 subunit E1)
- BCL7A (BAF chromatin remodeling complex subunit BCL7A)
- BRD4 (bromodomain containing 4)
- CALU (calumenin)
- CAPN1 (calpain 1)
- CCNF (cyclin F)
- CCR2 (C-C motif chemokine receptor 2)
- CD6 (CD6 molecule)
- CDC6 (cell division cycle 6)
- CDK16 (cyclin dependent kinase 16)
- CENPS (centromere protein S)
- CETN3 (centrin 3)
- CYFIP1 (cytoplasmic FMR1 interacting protein 1)
- DDX47 (DEAD-box helicase 47)
- DHRS2 (dehydrogenase/reductase 2)
- DPT (dermatopontin)
- EED (embryonic ectoderm development)
- EIF5A (eukaryotic translation initiation factor 5A)
- ELK1 (ETS transcription factor ELK1)
- ELSPBP1 (epididymal sperm binding protein 1)
- FKBP1A (FKBP prolyl isomerase 1A)
- FOXJ3 (forkhead box J3)
- G6PC2 (glucose-6-phosphatase catalytic subunit 2)
- GAR1 (GAR1 ribonucleoprotein)
- GAS2 (growth arrest specific 2)
- GNA15 (G protein subunit alpha 15)
- GUCY1A2 (guanylate cyclase 1 soluble subunit alpha 2)
- GUCY1B1 (guanylate cyclase 1 soluble subunit beta 1)
- HADH (hydroxyacyl-CoA dehydrogenase)
- HBS1L (HBS1 like translational GTPase)
- HLA-DRA (major histocompatibility complex, class II, DR alpha)
- HLF (HLF transcription factor, PAR bZIP family member)
- HLTF (helicase like transcription factor)
- HNF4A (hepatocyte nuclear factor 4 alpha)
- HYOU1 (hypoxia up-regulated 1)
- ID4 (inhibitor of DNA binding 4)
- KDELR2 (KDEL endoplasmic reticulum protein retention receptor 2)
- KIF14 (kinesin family member 14)
- LINC00574 (long independently transcribed non-coding RNA 574)
- PUM2 (pumilio RNA binding family member 2)
- PYY (peptide YY)
- RALGDS (ral guanine nucleotide dissociation stimulator)
- SCAND1 (SCAN domain containing 1)
- TACC2 (transforming acidic coiled-coil containing protein 2)
- TRPV6 (transient receptor potential cation channel subfamily V member 6)
- ZMIZ1 (zinc finger MIZ-type containing 1)
- ZNF821 (zinc finger protein 821)
- ZNF83 (zinc finger protein 83)
- ZNF862 (zinc finger protein 862)

Set: CPC001 HCC515 24H-ly-165,163-10.0
